TMUB1
Homo sapiens, Harmonizome dataset CM4AI KOLF21J CRISPRi Gene Perturbation Atlas

transmembrane and ubiquitin-like domain containing 1.  (NCBI Entrez Gene Database, 83590)

Set type: gene perturbation
Association: gene-gene perturbation associations by differential expression of gene A following perturbation of gene B
Measurement: gene expression by RNA-seq

Increased expression (216):
PSD2, NUTM2F, IFIT1B, LCN9, POPDC2, ABCB11, TNFRSF6B, DRC5, CEP295NL, BHLHA9, SLCO1C1, CYP3A4, IL31RA, PDCD1LG2, FCRLB, SLC30A4, H2BC3, SP6, PON1, PLAAT4, MYO1G, FAM167A, CLIC5, MBD3L3, MAGEA2,
KRT23, FGL2, ADIPOQ, PAX7, PAX3, TMEM191B, GFRA4, LRRC52, GRIFIN, GABRA6, C2orf78, OR2B11, MPO, BHMT2, HBD, GPR101, LRRC61, CLEC5A, KCNE1, DEFB124, TPSD1, RFPL3, OR52E8, SLC23A3, GIMAP4,
PBOV1, CC2D2B, ADCYAP1, TMEM176A, LRRC72, OR13H1, LTB, HSPA6, MIOX, C1QTNF9B, PLCZ1, TAF9B, OR9G4, GBP2, PLG, HBG1, MAB21L4, SPATA46, ELOA2, SEPTIN12, H3-7, TAS1R1, MS4A13, CFAP45, TMEM176B,
SDR9C7, CHRND, HBG2, ASB15, PDE6A, CCKAR, LAPTM5, GPR75, GUCA1C, SLC22A10, CCDC17, GAST, FCER2, TMEM235, AWAT1, MIA, CIMIP2A, ARSH, HMGCS2, CLPS, CER1, GPR50, TSPAN32, SIRPG, DNAJC22,
FSHR, CARNS1, HLA-DQA1, ANTXRL, FUT6, GLT6D1, PTPN20, TBPL2, PMP2, FAM135B, SLC32A1, PRM3, TBC1D10C, MKRN3, KCNA6, TPSB2, MUC13, TAT, ISL2, ANKS4B, FNDC9, TTC16, KLHL33, LRRC74A, DMRT1,
OSR1, EMCN, APOA5, TMEM52B, DRC7, PITX3, PITX1, SLC17A1, SRD5A2, OR5A2, TPH1, CYP4B1, TEX12, CD180, NEUROD4, DEFB135, IFNE, CTSE, CTRB1, DLX2, TAS2R41, CACNG3, MYLK2, GRIN2C, LGALSL,
DIABLO, INO80D, KCTD7, APOBEC3B, DPP7, SLFN5, SHMT1, STYXL2, AKR7A3, KLK7, BCO1, INHBC, KCNJ13, MAPK8IP2, LRRIQ4, BANP, NEK1, SAMD8, ZNF292, EPN1, RALGAPA1, TOPORS, SLC15A5, RNF32, POLK,
SS18L1, RABEP2, RASSF1, TMEM87B, ZNF511, RUNDC3A, BRINP2, FAIM, OXGR1, KRT86, SPCS2, ART4, LOC107985101, SNX4, MGRN1, RICTOR, IGSF21, CYP2C8, TIPRL, ZCCHC8, LIN28B, CEP70, SPOCK1, UTF1, BIK,
CFAP77, TSLIG3B, SPRED2, GPRC5C, SREBF1, PKNOX1, GINM1, KATNIP, SLC7A14, DUSP26, AP5S1, PHC1, SIPA1L3, ZBTB44, EXT1, HSD11B2

Decreased expression (105):
- ZFP36 (ZFP36 zinc finger CCCH-type)
- PCDHB9 (protocadherin beta 9)
- HSD3B7 (hydroxy-delta-5-steroid dehydrogenase, 3 beta- and steroid delta-isomerase 7)
- TMEM200C (transmembrane protein 200C)
- BRICD5 (BRICHOS domain containing 5)
- GABRR2 (gamma-aminobutyric acid type A receptor subunit rho2)
- F2RL2 (coagulation factor II thrombin receptor like 2)
- NPIPB7 (nuclear pore complex interacting protein family member B7)
- WNT9B (Wnt family member 9B)
- FCGR2A (Fc gamma receptor IIa)
- KLHL1 (kelch like family member 1)
- HHEX (hematopoietically expressed homeobox)
- HRH4 (histamine receptor H4)
- HS3ST6 (heparan sulfate-glucosamine 3-sulfotransferase 6)
- NCKAP1L (NCK associated protein 1 like)
- TMEM217 (transmembrane protein 217)
- GREM2 (gremlin 2, DAN family BMP antagonist)
- PF4V1 (platelet factor 4 variant 1)
- IL18 (interleukin 18)
- HNF1B (HNF1 homeobox B)
- SEL1L2 (SEL1L2 adaptor subunit of SYVN1 ubiquitin ligase)
- KLC2 (kinesin light chain 2)
- CAPN9 (calpain 9)
- GDPD3 (glycerophosphodiester phosphodiesterase domain containing 3)
- LRRN4 (leucine rich repeat neuronal 4)
- IRAG2 (inositol 1,4,5-triphosphate receptor associated 2)
- CLEC18B (C-type lectin domain family 18 member B)
- RBM24 (RNA binding motif protein 24)
- VSTM1 (V-set and transmembrane domain containing 1)
- CHST5 (carbohydrate sulfotransferase 5)
- ASTL (astacin like metalloendopeptidase)
- IMPG1 (interphotoreceptor matrix proteoglycan 1)
- FIMP1 (fertilization-influencing membrane protein 1)
- PNMA6A (PNMA family member 6A)
- RASL11A (RAS like family 11 member A)
- DHFR (dihydrofolate reductase)
- ORC6 (origin recognition complex subunit 6)
- HMGN2 (high mobility group nucleosomal binding domain 2)
- TOGARAM2 (TOG array regulator of axonemal microtubules 2)
- ENPP2 (ectonucleotide pyrophosphatase/phosphodiesterase 2)
- HSBP1L1 (heat shock factor binding protein 1 like 1)
- OAZ2 (ornithine decarboxylase antizyme 2)
- CCNT1 (cyclin T1)
- JCAD (junctional cadherin 5 associated)
- CDK12 (cyclin dependent kinase 12)
- DNAJC12 (DnaJ heat shock protein family (Hsp40) member C12)
- TNFRSF11B (TNF receptor superfamily member 11b)
- LOC124906010 (uncharacterized LOC124906010)
- PANO1 (proapoptotic nucleolar protein 1)
- CD247 (CD247 molecule)
- GPR146 (G protein-coupled receptor 146)
- PSMB1 (proteasome 20S subunit beta 1)
- ZNF598 (zinc finger protein 598, E3 ubiquitin ligase)
- PANX1 (pannexin 1)
- SYNE2 (spectrin repeat containing nuclear envelope protein 2)
- HPN (hepsin)
- TPRKB (TP53RK binding protein)
- EIF2B2 (eukaryotic translation initiation factor 2B subunit beta)
- FIBCD1 (fibrinogen C domain containing 1)
- TMUB1 (transmembrane and ubiquitin like domain containing 1)
- TSLIG1 (tRNA splicing ligase complex subunit 1)
- TMEM41A (transmembrane protein 41A)
- NODAL (nodal growth differentiation factor)
- SELENOO (selenoprotein O)
- MCM7 (minichromosome maintenance complex component 7)
- STARD4 (StAR related lipid transfer domain containing 4)
- COL6A2 (collagen type VI alpha 2 chain)
- SNX31 (sorting nexin 31)
- LAMP5 (lysosome associated membrane protein 5)
- MC1R (melanocortin 1 receptor)
- RNF144B (ring finger protein 144B)
- PRAM1 (PML-RARA regulated adaptor molecule 1)
- RENBP (renin binding protein)
- UBE2K (ubiquitin conjugating enzyme E2 K)
- PCOLCE (procollagen C-endopeptidase enhancer)
- LETM2 (leucine zipper and EF-hand containing transmembrane protein 2)
- PDK1 (pyruvate dehydrogenase kinase 1)
- ORC1 (origin recognition complex subunit 1)
- RPL10 (ribosomal protein L10)
- ZIK1 (zinc finger protein interacting with K protein 1)
- TMEM42 (transmembrane protein 42)
- PTPN7 (protein tyrosine phosphatase non-receptor type 7)
- PI4KA (phosphatidylinositol 4-kinase alpha)
- ALOX12B (arachidonate 12-lipoxygenase, 12R type)
- PDCD6IP (programmed cell death 6 interacting protein)
- NUCLEOLIN (nucleolin multifunctional protein)
- FZD5 (frizzled class receptor 5)
- SORCS2 (sortilin related VPS10 domain containing receptor 2)
- PDE4D (phosphodiesterase 4D)
- HMGB1 (high mobility group box 1)
- FAM124B (family with sequence similarity 124 member B)
- SMARCA4 (SWI/SNF related BAF chromatin remodeling complex subunit ATPase 4)
- ASRGL1 (asparaginase and isoaspartyl peptidase 1)
- ANAPC1 (anaphase promoting complex subunit 1)
- SYNE1 (spectrin repeat containing nuclear envelope protein 1)
- C9orf78 (chromosome 9 open reading frame 78)
- PIPOX (pipecolic acid and sarcosine oxidase)
- ZNF732 (zinc finger protein 732)
- MEMO1 (mediator of cell motility 1)
- RDH11 (retinol dehydrogenase 11)
- CDK14 (cyclin dependent kinase 14)
- BLM (BLM RecQ like helicase)
- CHRM5 (cholinergic receptor muscarinic 5)
- RPS23 (ribosomal protein S23)
- PCIF1 (phosphorylated CTD interacting factor 1)
